# Health Donors Sle Pbmc GSE101437 2

Organism: Homo sapiens
Source: Enrichr library RNAseq Automatic GEO Signatures Human
Set type: genes differentially expressed between conditions of a GEO RNA-seq study

Up-regulated or higher (250):
KAT7, STON2, SLC25A36, FOSL1, LRP8, TKTL2, BAG4, TCF3P1, CARD19, ELF2, SERPINB2, PPARGC1B, FRMD5, PIM3, PHB1P9, GRIN2C, TNFRSF12A, S100B, TEC, RP11-767N6.2, ATXN1L, RP11-514O12.4, SNIP1, SLC25A3, ZNF503,
MTND1P11, ZC3H12A, CYP1B1, HES1, TMPPE, SKOR1, JARID2, GFRA2, IRGQ, LILRA3, ROBO1, LMNA, RPL29P14, NINJ1, MAFB, PDK4, MAFG, PIGA, LDLR, RHBDL1, SH3D19, NECAP1, RP11-468E2.4, ELMOD1, GAS2L3,
TENT5A, ERMN, SEMA6B, NET1, MTCO3P11, RP11-383G6.4, SASH1, CCDC85C, FUT9, TTC9B, HAPSTR1, SHTN1, SCO2, RP11-680G24.4, STIMATE-MUSTN1, MAPK6, PIGHP1, POU2F1, USP32P2, PLEKHS1, CLP1, GAPDHP42, MIDEAS, SRGAP2B, AC092641.2,
TAMALIN, PRLR, SERTAD2, SLC11A2, AC255093.1, RP11-848G14.2, NUTM2B, ARK2N, PGCKA1, DHRS2, GRAMD1B, PDZD8, SRGAP2C, IKZF5, TIPARP, LINC03042, GRPEL1, EIF1AD, NLRP3, ZBTB21, GPR35, PRPS1P2, SIVA1, MAP3K8, MAFK,
RASGEF1B, RELT, ARL5B, ZNF394, PFKFB3, POLR1C, ETV3, RABGGTB, MIDN, MTND4P24, KLF11, ATP5PDP4, PDIK1L, AC006978.6, PPIF, CNIH2, PRDX3P1, SDC4, SFT2D2, EAF1, U2AF1, PER1, RP11-231P20.2, BCL10, RP11-497H16.7,
ARPIN, CD83, RELL1, IRX5, KLF10, H1-0, HLA-J, MTND5P14, FEM1C, ZDHHC15, BCL3, TET3, PELI1, SREK1, DUSP4, RP11-467L13.5, KCNJ11, SNRPA1, AREG, NYAP2, C4orf46, SAMD8, PLK3, MC2R, FAM238A,
NFKBID, NFKBIE, NFE2L2, TDRD12, PPTC7, MAFF, ITPRIP, SPRY2, KLHL15, CFAP45, CH17-264B6.4, WDFY1, TACC2, MAP4K3, BACH1, NAA25, WDFY2, THBS1, SLC30A1, HIC1, PHB1P6, MTCO2P11, CFL2, PTX3, MTND4P14,
MTCO1P11, TUBB6, ZHX1-C8orf76, BAHCC1, GRM2, SIAH1, HMGB3, BEND3P3, SUPV3L1, U2AF1L4, CTSK, PRC1, RSRC2, GNA15, TFRC, LY6G5B, REC8, PTGIR, SLC16A6, PPP1R15B, SACK1D, DCTN6, ZNF326, CCNJ, PAFAH1B2,
ETF1, ZNF367, MED21, RBMS3, ZNF267, DUSP10, TBC1D12, TCN2, PLAGL2, SGMS2, MTSS2, IGHEP2, CIMAP1B, GMFB, YPEL2, WDR49, CDC25A, AHR, FUT4, ZFHX3, DCAF16, IL17RD, RP11-504P24.3, FASTKD5, MYADM,
PHLDA1, FN1, IL15, ZBTB43, CD8B2, NPIPB6, SMURF1, ELF3, SLED1, TNFAIP3, RLIM, MUC1, CDKN1A, IER5L, RP11-124L9.2, ETS2, RP1-179N16.3, SDE2, MAD2L1BP, BMF, RSPH4A, NR4A2, ICAM1, SLC47A1, RP11-235E17.2

Down-regulated or lower (250):
TCL1A IL24 TMEM204 SLAMF6 BLNK PCDH1 VPS72 MAT2B MICAL3 CYP4F29P PTPRN2 ZNF154 XXBAC-BPG248L24.12 ZNF816 HLA-DOB CH17-212P11.4 FAM50B TMEM250 GBA1LP STRBP IGFBP4 CETN3 CD79B NOG DAXX
HOMEZ GIMAP5 TTC9C CD200R1 ZNF322 NIBAN3 RTP4 BATF MGAT2 HEPACAM GTPBP10 MTNAP1 BORCS6 PHF23 RP11-330H6.5 C11orf68 KMO RP11-512M8.5 POU2AF1 SWAP70 GIMAP1-GIMAP5 TSHZ2 VNN1 ZNF501 KRCC1
CHMP7 AK5 CD200 DSP RP11-45M22.4 PIP4K2A LIAT1 LIPE ZNF608 SIT1 FZD2 CXCR5 RHOB ZNF28 IL16 IGKV2-29 SCYL3 EGR2 LDOC1 CMTR2 CD19 TRAV9-2 UNC5B GIMAP1 SH2D3C
FGFR1OP2 PCDH9 ZKSCAN4 LRIF1 GIMAP7 RIMOC1 GRAP THAP8 TCL1B IGHD IGHM AP000275.65 IL4R PREPL IGHV5-78 CCR2 ZNF737 P2RY14 FCER2 LTA CMKLR1 NHLRC4 ANKRD20A11P PCMTD1 LARGE2
FXR2 PRAG1 CNTNAP2 GPA33 ZNF229 SPIB PTP4A3 SLC22A17 JRKL MED11 BANK1 METTL13 CPOX TBC1D3K IGHV4-4 RGS3 PVRIG2P TSPAN13 SALL2 MON1A REXO2 FCRL2 RPH3A IGIP ZNF721
CLCN4 OLFM2 DTX4 C14orf119 GIN1 SIPA1L3 BTLA SNX22 MEF2C APOBEC3D DACT1 PAX5 HLA-DOA TTC9 MACROD2 GAPT CTR9 TDP2 ZNF181 PTK2 ABCB4 KIAA0040 HS3ST1 CD79A P2RX5
CPTP GLYATL1B BCL11A PYGO2 FCRL3 DBNDD1 RINL KCNG1 IGHV1-3 SHISA4 DYNLL1 ZSCAN32 GIMAP8 CR2 GIMAP6 ANKRD55 ZNF266 TMEM177 CISH ZNF616 RIMBP3C CHST2 GPR25 CCDC71 PKIG
AFTPH PURA HSD17B1 EPPK1 MRPS31 SPRYD3 CCR6 PAQR8 RETREG3 KEAP1 TLR10 ARFIP1 XPC FHIT CD22 STAP1 CLEC17A ARCN1 GPRC5B RP11-529K1.3 TP53 DTX1 ZNF613 FCMR INTS5
FCRLA FCRL1 BRD8 S1PR4 POLH PMEPA1 BCL7A PPP1R10 APOBEC3G TIGD7 GCSAM IGKV2D-28 EGR1 TRIM69 MRM1 ZHX2 ZNF189 ZNF404 SNAI3 PRUNE1 LIMA1 ELL3 NT5E ZNF607 SARDH
CPNE5 PDGFB H3C6 HBB CORO2B ZNF595 UTP14C JPT2 CX3CR1 ZNF146 GIMAP4 UTS2 DHRS13 CD72 WNT16 CD180 MTHFSD CERS4 TUBB4A PARS2 FCGR2B VPREB3 PLPP5 TOB2 LBH

Study: GSE101437
